MOSPD1
Homo sapiens, CM4AI KOLF21J CRISPRi Gene Perturbation Atlas, Harmonizome

Up-regulated genes (219):
ABCA6, ACKR2, ADGRF5, ADGRG1, AHSG, AKAIN1, ALDH8A1, ALG10B, ANGPTL3, ANO3, ANXA13, APOL1, ARL5C, ASCL1, ATP9A, BHLHA9, BRPF1, C10orf90, C22orf42, C4orf17, C8orf74, C9, CABP7, CATSPERH, CBLN3,
CCDC110, CCDC190, CCDC42, CCDC69, CCDC73, CD300LG, CELA1, CFAP276, CFAP52, CGB2, CIMIP4, CIROZ, CLCA2, CLDN9, CLEC2A, COPZ2, CPA4, CPLX3, CPSF4L, CPZ, CRYBA1, CRYGN, CSAG2, CSRP3, CST7,
CTAG2, CTRB1, CX3CL1, DCLK2, DCT, DDX53, DLX2, DNAJC15, DPH7, EDNRB, EFCAB3, ENDOU, ENG, ERP27, ERVFRD-1, F2, FABP9, FAM221B, FATE1, FEM1B, FGF17, FOXD1, FOXM1, FSHR, FYB2,
GALNT5, GARIN1A, GIMAP4, GLT1D1, GLYAT, GPAT2, GPRC6A, GRXCR2, GUCY1A1, HCRTR2, HIVEP3, HTR4, HTR6, IFITM10, IGF2R, IL25, IRAG2, IRF5, ITGAX, ITIH2, ITM2A, KCNK2, KCNT1, KLHL30, KLHL33,
LAMP3, LMOD2, LRRC74A, LRTM3, LSM8, LTV1, MAB21L2, MAB21L3, MAGEA10, MAP3K13, MAP4K4, MARCHF7, MDFIC2, MDGA2, MGAT4B, MIA, MIXL1, MND1, MNX1, MROH2B, MS4A15, MS4A3, MS4A4A, MYF6, MYH4,
MYH7B, MYO16, MYOF, MYOM3, NCBP2AS2, NT5C1A, NTHL1, OR1L6, OR4D9, OR52N2, OR6J1, P2RY6, PALMD, PCDHA7, PCDHGA2, PCDHGB5, PDZK1IP1, PLVAP, POU4F1, PPEF2, PPP1R14D, PRAP1, PRR23A, PRSS54, PSG9,
PSMD5, PTGS2, RBBP8NL, RFX6, RHAG, RIIAD1, RLN3, RNASE9, RNF183, ROPN1L, RSPH10B2, SAA2, SCN10A, SIGLEC5, SIGLEC6, SLC10A6, SLC24A3, SLC30A5, SLC35G5, SLC47A1, SLC5A7, SLN, SLURP2, SMIM23, SMIM35,
SMIM5, SOX14, SPATA31G1, SPG7, SPMIP11, SPNS3, SSR1, SSTR1, ST3GAL4, STAP1, STMN4, STXBP3, SULT6B1, SZT2, TAGLN, TBC1D3I, TBXA2R, TCN2, TEX26, TEX54, TEX55, TF, TH, TIGD4, TMEM119,
TMEM131, TREML2, TRIM16, TRMT9B, TSGA13, TTC16, TUBD1, TYR, UBA52, VN1R2, VSX1, VTCN1, WNT16, XCL2, ZFYVE21, ZNF467, ZNF556, ZNF726, ZNF728
